POLR3F
Homo sapiens, CM4AI KOLF21J CRISPRi Gene Perturbation Atlas, Harmonizome

Up-regulated genes (421):
FAM89A, HCN2, DEUP1, CDH12, PIGV, TOB2, KCNB1, EPHA5, LOC122539214, ADRA2B, MARCHF9, HRH2, HRK, CCDC71, WNT10B, ZNF687, OTOP2, IRF2BP1, RUMY3, RERGL, PPP1R3C, SARM1, SLC7A14, NEFL, NAA80,
SMTNL2, KCNQ4, SAMD10, UBXN10, H2AC4, RB1CC1, SNX14, ZNF365, ERAP1, SLC5A12, FAM89B, ABHD13, PMF1, DIMT1, CFAP221, SLC25A14, RBM11, CDK11A, PTH2R, ZNF84, CDKN3, TRIM17, VPS29, IRAK3, H2BW2,
PDE11A, ODAD1, PDE4D, CLSTN2, LIMD2, SCN3B, ABCC6, NOSTRIN, DLEC1, KCTD21, WNT3, LRRC39, UBXN11, ZNF536, TAF1C, CDC42EP5, KCNJ12, TWIST1, MEI1, CPT1A, PRCD, ZNF540, SLC16A14, TSACC, SPATA45,
H1-0, NBPF10, ATG16L2, PROX1, DSCAML1, C5, LRRC46, ACBD7, EBF4, EMILIN3, ISG15, ENDOD1, ZNF213, MYO16, TRIT1, CACNA1F, GLRB, TMC4, RASGRP3, PTGDS, H2BC7, LTBP2, BRCA1, RNF2, CPLX4,
KLK10, TP53INP2, OTOR, TMEM167A, SNX33, ZKSCAN2, DFFB, NODAL, SFTPD, DAB2, RBBP9, BARX1, FGF9, LHX5, ABCA7, LHX6, CES3, ZNF436, CRTC2, IFFO1, HSF2BP, STOML1, ZBTB12, H3C4, ADAMTS5,
THNSL2, DPM3, NFIL3, TNFRSF19, SLC3A1, COL28A1, EPCIP, CC2D1B, NR2E3, CHRNB4, GDF5, CFAP91, H2AC7, HNRNPD, ECHDC2, TEX52, PPP1R37, SMIM10, FGF12, GPR12, ELFN1, KLHL26, MYOCOS, CALML4, EPHB1,
MUC12, ZNF501, SLC26A11, FCRL5, PARP9, SYTL2, TTLL2, DMGDH, EPHA4, MGLL, RIN2, XPA, MAFK, BTN3A2, TEK, RPS11, PCDH20, THSD8, ERVFRD-1, CDKL4, CCR10, BAIAP3, MTCL3, PAQR9, CASKIN1,
RLBP1, XKR9, CELF6, NRBP2, PCGF1, SMIM24, RAB3IL1, ZNF628, DACH2, LY6H, CD209, KLF11, CD53, UPK2, ZNF225, RGPD1, TNFRSF11B, HMGCS1, GADD45G, SKIC3, GTF2IRD2B, ZBTB48, ZNF701, N4BP2L1, SLC44A4,
SDC1, HLA-F, LYST, C7orf25, PDGFRB, MOB3C, GUCY1A2, NUDT14, CEACAM19, CPLX1, SCUBE3, P2RY11, ANKRD37, IGF1, CPT1B, TMEM74, SHANK1, GPR162, BAK1, RS1, PILRA, OPLAH, ACSL6, ADGRG1, RETSAT,
PI15, CA4, LRRC4, ZGLP1, THAP10, DCST2, TRAF1, BTN3A1, SATL1, PRUNE2, TRPV4, CDK20, AGRN, GRK2, SPDYE12, TAMALIN, C17orf100, ATP2B2, CA1, ADAMTS16, PTGES3L, OR6A2, CIMIP5, CIBAR2, CASK,
ZNF782, RAD17, AMDHD1, MPZL3, ELAVL4, ZNF655, H2BK1, BRME1, CDCA8, PITPNM2, KCNMB3, CD247, ABCB1, ZNF880, CPXM1, DRD4, VWC2, CA9, TAL2, ZNF200, CTAGE9, RGS20, SPMIP2, COL21A1, INSL3,
RPL41, FAAH2, DRC12, DTNBP1, ZFP28, CREG2, CLRN1, SLCO2A1, CFAP126, SPATA22, RGL1, LIME1, NPY5R, PLET1, TNRC6C, CDHR4, IDH1, CST6, STAM2, PRPF40A, TNS2, CALCOCO1, BCL6B, KLHL14, GPD1L,
TPR, LANCL3, NRN1L, CNGB3, RNF128, EHD2, ADPRHL1, SBK2, BTBD16, SAMD1, ABITRAM, SLC8A3, SERPINA10, EEF1AKMT3, GPER1, VWF, C11orf52, FAM162B, STKLD1, PACRG, ASB14, NANOGP8, PSD4, FNIP2, IRF6,
RDH16, PCDHGA3, MRGPRF, CFAP299, ARHGDIB, CR2, TOGARAM2, SCNN1D, EIF4E1B, IL15RA, ZNF517, GOLGA3, PCDHA5, AGMO, CD302, ZC3H6, YIPF6, TFEB, GSTM2, EDAR, EML3, UCHL5, MAP3K6, DDR2, SLCO2B1,
EFCAB5, SYNPO, NAPB, PTGS1, MED4, MYRFL, CAMSAP3, ZC3HAV1, LAG3, POMC, TPD52, SLC47A2, CARD14, ALK, LAMC1, C4orf33, PYDC1, ATP5PB, CD27, AZU1, MPP1, ACADS, KLRF1, LRRN4, FGF8,
GCOM1, MAP1LC3B2, ACE2, NARS2, MYH3, SLC5A5, HAMP, A2M, SAMD13, FBXW12, HMGN5, GPR26, FOXB1, CCDC60, DLL3, SULF2, CGA, H4C2, CMTM1, CRCP, TMEM150C, LCAT, CACNA1E, CAV3, REM2,
SLU7, WNT3A, HDAC6, PCDHB15, ZNF324B, RNASE4, ELAPOR1, LRRC27, KCNK2, NOXRED1, FBXO48, PRSS51, LYSMD1, DUSP26, KRTAP5-11, SRGN, CYP2B6, TRAF3IP3, CNTD1, KIRREL2, SLC8A2
